Organism: Homo sapiens
Source: CM4AI KOLF21J CRISPRi Gene Perturbation Atlas, Harmonizome

Up-regulated genes (250):
ABCD2, ABCG1, ACKR3, ACOT1, ACP4, ADH1A, ADRA2A, AMER2, AMIGO1, ANAPC2, ANGPT4, ANKHD1, APLNR, APOB, APOH, APOL3, ARGFX, ASB12, ASCL5, ASGR2, ATP1A4, ATP2B3, ATP5PD, B3GNT3, BCL2A1,
BCO2, BFSP2, BLNK, BMP5, BOP1, BTLA, C1orf202, C1QTNF1, C2CD4D, C2orf78, C6orf118, CAV3, CCDC62, CDC25A, CDCA2, CEP19, CER1, CFAP73, CHRM3, CHRNB2, CITED1, CLNK, CSTA, CX3CL1, CYLC2,
DACT3, DCAF4L1, DCST1, DCUN1D3, DDX43, DDX55, DEFB107B, DLG1, DLK2, DMD, DMKN, DSCAML1, DYDC1, ECE2, EID2, EMP3, EOLA1, EPHA10, EPS15, ERLIN2, EVPL, EXOC1L, F11, FAM229A, FAM24B,
FBXO11, FGF23, FGL2, FHIT, FMO2, FOXP3, FSHR, FXYD1, FXYD2, GALNT15, GALNT6, GALT, GBA3, GBP6, GCN1, GCNT7, GFM2, GPC4, GPR143, GPR150, GPR151, GPR155, GPR26, GPR75, GYS2,
H2AC21, H2AC8, H2BC15, H2BC6, HAL, HBA1, HES3, HFM1, HMG20A, HNF1B, HTR2B, IKZF3, IL16, IL17RA, IL2RB, INSL6, INTS2, IQCH, JHY, KCNH3, KCNIP3, KCNMB1, KCNU1, KLHL20, KLK15,
LEO1, LETM2, LGALS9, LITAFD, LOC124903233, LRP12, LRRC32, LURAP1L, LVRN, LY86, LYSMD3, MAGEA2B, MAGIX, MAP3K6, MARK2, MICOS10-NBL1, MINAR1, MIP, MISO1, MPZL2, MRC1, MROH5, MUC16, MYH11, MYH3,
MYO7A, NECAB2, NHLRC4, NPY, NPY2R, NR4A3, NT5DC4, NT5E, NXF2, NXPH4, OPRM1, OR52A5, OR56A3, OSTN, PABPC1L2A, PABPC1L2B, PATE4, PDE1B, PHACTR3, PLCXD3, PMCH, POF1B, POU2AF1, PPP1R36, PPP2R1B,
PRDM16, PRDM6, PRELID2, PRG4, PSMA8, PTCHD1, PXT1, PYCR3, RAI2, RALGPS2, RASL11A, RBBP7, RBP4, RHEX, RNF130, SAA4, SAMD15, SAPCD1, SCAF1, SCAPER, SCN3B, SCNN1G, SDS, SELL, SEMA4B,
SHISA9, SLC11A1, SLC25A45, SLC36A2, SLC38A8, SLC5A7, SLC5A9, SLC6A1, SLC7A9, SMC6, SMIM31, SOX21, SPAG8, SPATS1, SPHKAP, SPINT3, SPNS2, ST3GAL4, SUGCT, SYT12, TAFA2, TAS1R1, TDRD1, TFAP2A, THSD8,
TMEM132D, TMEM176B, TMEM190, TMEM242, TMEM94, TMPPE, TMPRSS4, TP53INP2, TPTE2, TSC22D2, USH1G, UTP4, VN1R2, VOPP1, VTCN1, VWC2L, WASF3, WDR37, WWP2, ZBTB16, ZCWPW2, ZMYND10, ZNF396, ZNF644, ZNF891

Silenced gene: DCLRE1A
